Organism: Mus musculus (genes given as human orthologs)
Source: ChEA3 benchmark signatures
Content: genes that go up after a single transcription factor is knocked out, knocked down or overexpressed (GEO study)

Genes (211):
EPHX2, COL4A1, ACADS, TPM1, PDK4, SREBF1, TPT1, ECI1, TST, MKNK2, ATP2A1, NDUFAB1, PSMD1, UCP3, CD36, UBA52, CCNDBP1, LGALS1, MRPL14, ACOX1, RHOB, PSAP, CRAT, S100A1, INPP5J,
UQCRC2, ATP5PD, AGPAT3, PEX19, TFF1, HCFC1R1, GPX3, FTH1, MYL12A, WNT4, GPX4, CHRNA1, PXMP4, TOMM6, MTARC1, BNIP3, STOM, CCNG1, CST3, AKR1A1, PRDX6, ACADVL, SLC25A20, SGTA, SELENOP,
ALDH1A1, CDKN1A, NDUFB7, GUCD1, DMPK, RPS7, EGF, COX6A2, COL1A2, ACADM, POLR2I, COX4I1, ALAS1, CKM, NDUFS3, MYBPH, CPT2, NDUFV3, DBI, MLYCD, NDUFB9, GRB14, USE1, NDUFA11, DYNLL1,
G3BP1, RPL23A, CFD, S100A13, FABP4, GPAM, HADHB, ILK, PLIN5, RPS23, UQCR11, RPL4, XIRP1, COL4A2, ATP5F1D, GNG5, HSD17B4, RAB11B, FAU, RDM1, TUBA1B, HSPD1, ATP5MK, UQCRC1, C1QTNF12,
GAPDH, BTG2, CAT, ALAD, JUN, PSMB5, TACC2, TXNIP, CIDEA, ACAA2, ANAPC13, H19, TMEM205, ETFDH, NDUFV2, CRYAB, RPL13A, RPL37A, RCSD1, TNNC2, ETFB, CYCS, RPS3, G0S2, EEF1A2,
SLN, IGF2, CHCHD10, RPS28, MTARC2, JUND, HSPE1, ATP5MC3, MYOM2, LPL, ATP5F1C, ACTA1, TMBIM6, LDHA, EEF1A1, COX6A1, PSMB7, GAMT, NDUFB4, FBXO36, ITGB1BP2, ITM2B, PLAAT3, HADHA, MIF,
ATP5PO, SPARC, MYOT, COX8BP, RPLP2, NDUFB8, MPC1, TMSB4X, PEBP1, ECI2, COX5B, PPP1R1A, HADH, S100A10, ATP5PF, ME1, SDHB, RPL41, C12orf57, UCP2, PARK7, ACADL, MCRIP2, STARD10, NDUFA3,
PLBD1, AURKAIP1, PVALB, MAGIX, PBXIP1, RCHY1, LPCAT3, COX19, PINK1, MGP, PPARGC1B, AMOT, RPL14, GPT, ECH1, YBX1, PNPLA2, NDUFS8, NDUFS2, ACAT1, DECR1, NDUFA1, PPARA, ABHD16A, ETFA,
SUCLG1, OPLAH, GNPAT, CS, HSPA8, TBC1D10A, PHLDA3, HSPB1, DES, FABP3, PRNP

Experiment: PPARA OE MOUSE GSE5777 CREEDSID GENE 271 UP
